# CPC006 NCIH596 6H-cot-10b-44.4

Organism: Homo sapiens
Source: Enrichr library LINCS L1000 Chem Pert
Set type: genes differentially expressed after treatment with a drug or compound
Resource: https://clue.io/

Up-regulated or higher (138):
- AAK1 (AP2 associated kinase 1)
- ADCY2 (adenylate cyclase 2)
- ADGRE5 (adhesion G protein-coupled receptor E5)
- AGL (amylo-alpha-1,6-glucosidase and 4-alpha-glucanotransferase)
- ANP32A (acidic nuclear phosphoprotein 32 family member A)
- ANXA11 (annexin A11)
- AP1M2 (adaptor related protein complex 1 subunit mu 2)
- APOE (apolipoprotein E)
- AQP1 (aquaporin 1 (Colton blood group))
- ARHGAP28 (Rho GTPase activating protein 28)
- ARHGAP35 (Rho GTPase activating protein 35)
- ARID1A (AT-rich interaction domain 1A)
- ARL4A (ARF like GTPase 4A)
- ATP11A (ATPase phospholipid transporting 11A)
- ATP13A1 (ATPase 13A1)
- ATP2B1 (ATPase plasma membrane Ca2+ transporting 1)
- ATP2B2 (ATPase plasma membrane Ca2+ transporting 2)
- ATP2C1 (ATPase secretory pathway Ca2+ transporting 1)
- ATP5PF (ATP synthase peripheral stalk subunit F6)
- ATXN10 (ataxin 10)
- BAP1 (BRCA1 associated deubiquitinase 1)
- BMP15 (bone morphogenetic protein 15)
- BTBD3 (BTB domain containing 3)
- BTBD8 (BTB domain containing 8)
- C5 (complement C5)
- CACNG5 (calcium voltage-gated channel auxiliary subunit gamma 5)
- CALU (calumenin)
- CAPG (capping actin protein, gelsolin like)
- CARMIL1 (capping protein regulator and myosin 1 linker 1)
- CASP1 (caspase 1)
- CCDC81 (coiled-coil domain containing 81)
- CCHCR1 (coiled-coil alpha-helical rod protein 1)
- CCND2 (cyclin D2)
- CD58 (CD58 molecule)
- CDC14A (cell division cycle 14A)
- CDC45 (cell division cycle 45)
- CDH3 (cadherin 3)
- CDK10 (cyclin dependent kinase 10)
- CDK13 (cyclin dependent kinase 13)
- CDKN1B (cyclin dependent kinase inhibitor 1B)
- CEP57 (centrosomal protein 57)
- CEP76 (centrosomal protein 76)
- CLEC16A (C-type lectin domain containing 16A)
- CLIP1 (CAP-Gly domain containing linker protein 1)
- CNOT6 (CCR4-NOT transcription complex subunit 6)
- COPS8 (COP9 signalosome subunit 8)
- CR2 (complement C3d receptor 2)
- CRIPT (CXXC repeat containing interactor of PDZ3 domain)
- CTBP2 (C-terminal binding protein 2)
- CYP2E1 (cytochrome P450 family 2 subfamily E member 1)
- CYP3A43 (cytochrome P450 family 3 subfamily A member 43)
- CYP51A1 (cytochrome P450 family 51 subfamily A member 1)
- DDB2 (damage specific DNA binding protein 2)
- DDX28 (DEAD-box helicase 28)
- DICER1 (dicer 1, ribonuclease III)
- DKK3 (dickkopf Wnt signaling pathway inhibitor 3)
- DLEC1 (DLEC1 cilia and flagella associated protein)
- DNAH9 (dynein axonemal heavy chain 9)
- DNAI2 (dynein axonemal intermediate chain 2)
- DNAJC6 (DnaJ heat shock protein family (Hsp40) member C6)
- DNASE1L1 (deoxyribonuclease 1 like 1)
- DNTTIP2 (deoxynucleotidyltransferase terminal interacting protein 2)
- DR1 (down-regulator of transcription 1)
- DSG2 (desmoglein 2)
- DTNA (dystrobrevin alpha)
- EAF2 (ELL associated factor 2)
- ECEL1 (endothelin converting enzyme like 1)
- EDEM3 (ER degradation enhancing alpha-mannosidase like protein 3)
- EGF (epidermal growth factor)
- EMC7 (ER membrane protein complex subunit 7)
- ENDOU (endonuclease, poly(U) specific)
- EPHA3 (EPH receptor A3)
- FBXL12 (F-box and leucine rich repeat protein 12)
- FOXC2 (forkhead box C2)
- GAPDH (glyceraldehyde-3-phosphate dehydrogenase)
- GFAP (glial fibrillary acidic protein)
- GINS3 (GINS complex subunit 3)
- GPR22 (G protein-coupled receptor 22)
- GYS1 (glycogen synthase 1)
- GZMA (granzyme A)
- HAVCR1 (hepatitis A virus cellular receptor 1)
- HCG4B (HLA complex group 4B)
- HEMK1 (HemK methyltransferase 1, mitochondrial release factors N(5)-glutamine)
- HEY1 (hes related family bHLH transcription factor with YRPW motif 1)
- HNF4G (hepatocyte nuclear factor 4 gamma)
- HNRNPUL2 (heterogeneous nuclear ribonucleoprotein U like 2)
- HUNK (hormonally up-regulated Neu-associated kinase)
- HUS1 (HUS1 checkpoint clamp component)
- IFNA2 (interferon alpha 2)
- IL17RC (interleukin 17 receptor C)
- ITGB4 (integrin subunit beta 4)
- JPT2 (Jupiter microtubule associated homolog 2)
- KAT6B (lysine acetyltransferase 6B)
- KLK13 (kallikrein related peptidase 13)
- KNL1 (kinetochore scaffold 1)
- LDLRAP1 (low density lipoprotein receptor adaptor protein 1)
- LOC100507009
- LRPAP1 (LDL receptor related protein associated protein 1)
- LSM14A (LSM14A mRNA processing body assembly factor)
- MAP2K2 (mitogen-activated protein kinase kinase 2)
- MAT2A (methionine adenosyltransferase 2A)
- MNAT1 (MNAT1 component of CDK activating kinase)
- MTMR7 (myotubularin related protein 7)
- NALF2 (NALCN channel auxiliary factor 2)
- NBR1 (NBR1 autophagy cargo receptor)
- NCR3 (natural cytotoxicity triggering receptor 3)
- NEU2 (neuraminidase 2)
- NOS3 (nitric oxide synthase 3)
- NOX4 (NADPH oxidase 4)
- NPY4R (neuropeptide Y receptor Y4)
- NQO2 (N-ribosyldihydronicotinamide:quinone dehydrogenase 2)
- NR2E3 (nuclear receptor subfamily 2 group E member 3)
- NRG1 (neuregulin 1)
- PGRMC1 (progesterone receptor membrane component 1)
- PHKB (phosphorylase kinase regulatory subunit beta)
- PPFIBP1 (PPFIB scaffold protein 1)
- PRC1 (protein regulator of cytokinesis 1)
- PRNP (prion protein (Kanno blood group))
- PTGDR (prostaglandin D2 receptor)
- PTPRC (protein tyrosine phosphatase receptor type C)
- PVALB (parvalbumin)
- PVR (PVR cell adhesion molecule)
- RFX5 (regulatory factor X5)
- RNF19B (ring finger protein 19B)
- RPAIN (RPA interacting protein)
- RTF2 (replication termination factor 2)
- SH3BP5 (SH3 domain binding protein 5)
- SLC22A1 (solute carrier family 22 member 1)
- STX1A (syntaxin 1A)
- SYK (spleen associated tyrosine kinase)
- TBC1D1 (TBC1 domain family member 1)
- TCERG1 (transcription elongation regulator 1)
- TG (thyroglobulin)
- TRIM13 (tripartite motif containing 13)
- UBQLN2 (ubiquilin 2)
- ZNF10 (zinc finger protein 10)
- ZNF148 (zinc finger protein 148)
- ZWILCH (zwilch kinetochore protein)

Down-regulated or lower (100):
- RRN3 (RNA polymerase I transcription factor RRN3)
- IL4R (interleukin 4 receptor)
- SEC61A2 (SEC61 translocon subunit alpha 2)
- H2BC8 (H2B clustered histone 8)
- CREM (cAMP responsive element modulator)
- LINC01565 (long independently transcribed non-coding RNA 1565)
- DEGS1 (delta 4-desaturase, sphingolipid 1)
- CTSE (cathepsin E)
- CD33 (CD33 molecule)
- MAPKAPK2 (MAPK activated protein kinase 2)
- PRAMEF11 (PRAME family member 11)
- FOXO4 (forkhead box O4)
- RAB27A (RAB27A, member RAS oncogene family)
- ARHGEF17 (Rho guanine nucleotide exchange factor 17)
- BCL2 (BCL2 apoptosis regulator)
- API5 (apoptosis inhibitor 5)
- CHIC2 (cysteine rich hydrophobic domain 2)
- BIN1 (bridging integrator 1)
- LHX1 (LIM homeobox 1)
- ZNHIT6 (zinc finger HIT-type containing 6)
- BABAM2 (BRISC and BRCA1 A complex member 2)
- EHMT1 (euchromatic histone lysine methyltransferase 1)
- PRR7 (proline rich 7, synaptic)
- COMT (catechol-O-methyltransferase)
- KDSR (3-ketodihydrosphingosine reductase)
- ELAVL1 (ELAV like RNA binding protein 1)
- LYRM1 (LYR motif containing 1)
- AFM (afamin)
- PGRMC1 (progesterone receptor membrane component 1)
- FYN (FYN proto-oncogene, Src family tyrosine kinase)
- CENPN (centromere protein N)
- ADCK2 (aarF domain containing kinase 2)
- CAPRIN1 (cell cycle associated protein 1)
- OXCT1 (3-oxoacid CoA-transferase 1)
- CHPF2 (chondroitin polymerizing factor 2)
- HLA-DRA (major histocompatibility complex, class II, DR alpha)
- ATP6V1D (ATPase H+ transporting V1 subunit D)
- TATDN2 (TatD DNase domain containing 2)
- EIF5A (eukaryotic translation initiation factor 5A)
- AKAP13 (A-kinase anchoring protein 13)
- ABCD1 (ATP binding cassette subfamily D member 1)
- CCL5 (C-C motif chemokine ligand 5)
- CD47 (CD47 molecule)
- MACF1 (microtubule actin crosslinking factor 1)
- ARHGAP33 (Rho GTPase activating protein 33)
- MELK (maternal embryonic leucine zipper kinase)
- CDC27 (cell division cycle 27)
- ITPK1 (inositol-tetrakisphosphate 1-kinase)
- ZNF783 (zinc finger protein 783)
- GRN (granulin precursor)
- CDC14A (cell division cycle 14A)
- ZZEF1 (zinc finger ZZ-type and EF-hand domain containing 1)
- GCAT (glycine C-acetyltransferase)
- FANCI (FA complementation group I)
- FKBP1A (FKBP prolyl isomerase 1A)
- HSPH1 (heat shock protein family H (Hsp110) member 1)
- CDC42 (cell division cycle 42)
- PNLIPRP1 (pancreatic lipase related protein 1)
- ZNF79 (zinc finger protein 79)
- ZSCAN16 (zinc finger and SCAN domain containing 16)
- B3GALT1 (beta-1,3-galactosyltransferase 1)
- SNHG20 (small nucleolar RNA host gene 20)
- LDB3 (LIM domain binding 3)
- MISP (mitotic spindle positioning)
- RAC2 (Rac family small GTPase 2)
- GFER (growth factor, augmenter of liver regeneration)
- SNTB2 (syntrophin beta 2)
- ZSCAN12 (zinc finger and SCAN domain containing 12)
- PMPCA (peptidase, mitochondrial processing subunit alpha)
- BTF3 (basic transcription factor 3)
- DDX19A (DEAD-box helicase 19A)
- AKT3 (AKT serine/threonine kinase 3)
- BTBD1 (BTB domain containing 1)
- ACOT7 (acyl-CoA thioesterase 7)
- CD164 (CD164 molecule)
- GPATCH8 (G-patch domain containing 8)
- PRKAR1B (protein kinase cAMP-dependent type I regulatory subunit beta)
- HBB (hemoglobin subunit beta)
- FDFT1 (farnesyl-diphosphate farnesyltransferase 1)
- DENR (density regulated re-initiation and release factor)
- BCKDHB (branched chain keto acid dehydrogenase E1 subunit beta)
- GMIP (GEM interacting protein)
- PRAMEF12 (PRAME family member 12)
- KCNK15 (potassium two pore domain channel subfamily K member 15)
- UBE3C (ubiquitin protein ligase E3C)
- DUSP7 (dual specificity phosphatase 7)
- ZYX (zyxin)
- CRYGC (crystallin gamma C)
- ZNHIT2 (zinc finger HIT-type containing 2)
- SMARCA4 (SWI/SNF related BAF chromatin remodeling complex subunit ATPase 4)
- IL16 (interleukin 16)
- DAXX (death domain associated protein)
- ADM (adrenomedullin)
- ATXN7L1 (ataxin 7 like 1)
- AURKA (aurora kinase A)
- AGK (acylglycerol kinase)
- ADAM17 (ADAM metallopeptidase domain 17)
- DIAPH1 (diaphanous related formin 1)
- STAT5B (signal transducer and activator of transcription 5B)
- DPM3 (dolichyl-phosphate mannosyltransferase subunit 3, regulatory)
